Gene list: Bcl9 Pygo Synergize Recapitulating GSE121142 1
Species: Mus musculus
Database: Enrichr library RNAseq Automatic GEO Signatures Mouse
Study: GSE121142
Set type: genes differentially expressed between conditions of a GEO RNA-seq study

Up-regulated or higher (250):
A4gnt, Abcb9, Abhd4, Acadl, Acadvl, Acat1, Aco1, Acot6, Actr1a, Agmat, Agr2, Ak2, Akr1c12, Akr1d1, Aldh16a1, Amacr, Anxa13, Apoc2, Aprt, Arcn1, Arf1, Arfip1, Armc8, Atp10b, Atp1a2,
Atp5mj, Atp6ap2, B3gnt3, Bdh1, Bkgd, Bloc1s3, Capn6, Cblb, Cblc, Cbx3-ps6, Cdc50b, Cftr, Chchd10, Chit1, Chmp4b, Chrm3, Ckb, Ckmt1, Cldn1, Cldn3, Cmpk1, Cog1, Cog6, Col11a2, Col9a3,
Comp, Copa, Copb2, Copg1, Copz1, Coro1c, Cox5a, Cox6b1, Creb3, Crot, Cst6, Cystm1, Dad1, Degs2, Dhrs1, Dhrs4, Dnajb9, Dnajc30, Edem2, Eif1ad, Elmo1, Elovl7, Enpp1, Etfdh, Fam114a1,
Fam13a, Fam20b, Fam221b, Fbp2, Fcgrt, Fuca2, Gale, Galnt10, Galnt6, Gcc2, Gfpt1, Ggh, Gm10175, Gm12251, Gm13736, Gm14017, GM20721, Gm21596, Gm35106, GM43796, Gm7329, Gm7367, Gm9385, Gmppa, Gmppb,
Gnal, Gnl1, Gpa33, Gpc4, Gpd1, Gramd2b, Gss, Gstp1, Gucy2c, Habp2, Hadha, Hadhb, Higd2a, HIST1H2AP, Hsd17b11, Hsd17b4, Dap, Idh1, Ighv1-26, Igsf23, Irf8, Irgm2, Itih2, Itih6, Kcnk6,
Kdelr1, Kdelr2, Dld, Lgals9, Lipa, Liph, Lrch2, Lrp10, Lrrc59, Lypd8, Map2k2, Marf1, Meltf, Mfn2, Mia3, Mkrn2os, Mon1a, mt-Atp8, mt-Co2, Mtus1, Muc13, Mvp, Nacc2, Nbas, Ncbp2as2,
Ndufb10, Npas2, Nr2e3, Os9, Osbp, Ostc, P4hb, Pafah2, Paqr4, Pcdhb3, Pcsk5, Pcyt1a, Pfkp, Pgk1-rs7, Pgrmc2, Phyh, Pip5k1b, Plpp2, Pmm2, Pnrc1, Ppa1, Prrc1, Prss32, Prss56, Ptp4a1,
Rab1a, Rab27b, Ralgapa2, Ralgds, Rflna, Rnf181, Rnf186, Rpl17-ps9, Rps6-ps4, Rrbp1, Rsad2, S100a1, Saraf, Sash1, Scamp2, Sdhc, Sec13, Sec16b, Sec22b, Sec22c, Sec24d, Sec31a, Selenow, Sema3b, Sgpp2,
Slc12a8, Slc25a1, Slc25a10, Slc25a20, Slc35a2, Slc35b1, Slc41a2, Slc44a4, Slc49a4, Slc67a1, Slfn4, Smagp, Snrpn, Snx7, Sox6, Spats2l, Sppl2a, Sprr2a3, St14, Surf4, Tfg, Tkfc, Tlcd4, Tm4sf20, Tm9sf2,
Tmbim4, Tmem102, Tmem229b, Tmem54, Tmem9b, Tpk1, Tprn, Tram1, Trappc4, Trib1, Trim36, Trpv4, Tspan13, Tstd1, Ube2m, Ufsp2, Unc5cl, Vat1, Vps18, Xk, Xlr3a, Yif1a, Yipf1, Yipf5, Zfpm1

Down-regulated or lower (250):
Als2cl, Samd14, P3h4, Gm10420, Mllt6, Mycl, Klf8, Man2a2, Map2k7, Ifitm1, Cryab, Lama5, Sox17, Plppr2, Fgd2, Pdlim4, Tpst1, Kcnab1, Shc2, Shfl, Cpm, Nrg1, Tgtp2, Itgb8, Cxcl13,
Prss23, Sall4, Dmxl2, Chst11, Slc7a11, Cadm4, Gbp8, Gpx5, Pls3, Celf2, Rgs1, Igkv5-45, Sprr3, Ppm1f, Col27a1, Zbtb7c, Cr2, Clcf1, Slc4a3, Cdh5, Wfikkn1, F3, Epn2, Ltbp1, Rbpms,
Ctsl, Tuba1a, Tnni1, Myh7b, Afap1, Ptgs1, Il23a, Ccl21a, Ddah2, Slc7a2, Pcdhb9, Hip1, Galnt18, Impdh2-ps, Setd7, Fam167a, Hoxb3, Ankrd10, Eva1a, Sox21, Lgals1, Sema4f, Krt17, Slc14a1, Bdkrb2,
Trib2, Rps6ka2, Vstm2b, Maml2, Zfta, Pcyt1b, Minpp1, Plch2, Tnr, Col23a1, Far1, Cbr2, Fxyd6, Satb1, Ildr2, Ubqln2, Arhgef17, Defa28, Tns1, Ifitm3, Ptn, Msrb3, Peli2, Ly6e, Rax,
Rbm26, Apc, Slamf6, Atp8b2, Fzd3, Zfp991, Ch25h, Sox11, Serpina1e, Ptpru, Trmt13, Mark1, Aim2, Gpr27, Syngr1, Cav2, Robo1, Rgs11, Kcnh2, C1s1, Emb, Evc, Lipf, Iffo1, Camk1,
Adgrl1, Stc1, Rpl17-ps10, Otof, Nop56, Jag2, Casq2, Impact, Slco5a1, Pik3r5, Efs, Tro, Tmem52b, Igkv8-18, Gm10268, Pitx1, Tnnt2, Krt14, Pank4, Prkd3, Pkd1, Gm2a, Vcp-rs, Btg3, Ifitm2,
Rdx, Arhgef40, Abcc4, Ccl17, Nav1, Them6, Bnip2, Timp2, Apbb2, Tspan9, Pdcd5-ps, Nxpe3, Rdh1, Fabp5, Cfh, Mapk15, Rassf8, Zfp992, Gm3636, Lair1, Ust, Ddr2, Styx-ps, Ypel2, Gm12944,
Lfng, Ssbp3, Tbxas1, Gabrp, Cpxm2, Rasgrp3, Fzd8, B4galnt4, Pth1r, Med12l, Tgif2, Kit, Ccdc102a, Ints6l, Vegfa, Phlda3, Gpc1, Myo5a, Rbms3, Gm17669, Tle2, Rnf150, Ptprs, Ptgis, Tmem200a,
Ccdc50, Qtrt2, Abca9, Frmd4a, Hdac7, Tacc1, Ackr3, Pwwp3a, Tubb3, Mmrn1, Fut9, Ackr5, Slc4a8, Syn1, Kif1a, Zbtb47, Runx2, Pcdhgb1, Ltbp3, Map3k12, Zcchc3, Apobr, Myl9, Zfp553, Tlr4,
Krt6a, Ogdhl, Plk2, Podxl, Adamts10, Clec4a2, Flt1, Gpsm1, Atg9b, Plekhg5, Fbxo45, Meis3, Scnn1b, Plcd3, Esyt1, Tfpi, Dpt, Gigyf1, Iigp1, Steap2, Krt84, S100pbp, Pdgfra, Krt4, Itpripl2
